Gene list: CRCGN009_HEPG2_24H:O24
Species: Homo sapiens
Database: Harmonizome dataset Carcinogenome Chemical Perturbation Carcinogenicity Signatures
Description: 2-[(1,1,2,2-tetrachloroethyl)sulfanyl]-3a,4,7,7a-tetrahydro-1h-isoindole-1,3(2h)-dione 0.65 um perturbation at 24 h in HEPG2 (Carcinogenome)
Set type: small molecule perturbation
Association: gene-small molecule perturbation associations by differential expression of gene following small molecule perturbation
Measurement: gene expression by L1000 assay

Increased expression (21):
- LCN2 (lipocalin 2)
- ABCC5 (ATP binding cassette subfamily C member 5)
- MAP7 (microtubule associated protein 7)
- ADRB2 (adrenoceptor beta 2)
- MLLT11 (MLLT11 transcription factor 7 cofactor)
- HEBP1 (heme binding protein 1)
- RAB11FIP1 (RAB11 family interacting protein 1)
- GADD45A (growth arrest and DNA damage inducible alpha)
- MAMLD1 (mastermind like domain containing 1)
- CIAO3 (cytosolic iron-sulfur assembly component 3)
- PPARG (peroxisome proliferator activated receptor gamma)
- FPGS (folylpolyglutamate synthase)
- NUDT9 (nudix hydrolase 9)
- HERC6 (HECT and RLD domain containing E3 ubiquitin protein ligase family member 6)
- PRKCH (protein kinase C eta)
- PLSCR3 (phospholipid scramblase 3)
- IKBKE (inhibitor of nuclear factor kappa B kinase subunit epsilon)
- HLA-DRA (major histocompatibility complex, class II, DR alpha)
- GARRE1 (granule associated Rac and RHOG effector 1)
- CBR3 (carbonyl reductase 3)
- CLPX (caseinolytic mitochondrial matrix peptidase chaperone subunit X)

Decreased expression (18):
- TRIB3 (tribbles pseudokinase 3)
- GNAS (GNAS complex locus)
- KDM3A (lysine demethylase 3A)
- PEG10 (paternally expressed 10)
- ABL1 (ABL proto-oncogene 1, non-receptor tyrosine kinase)
- ST6GALNAC2 (ST6 N-acetylgalactosaminide alpha-2,6-sialyltransferase 2)
- EGF (epidermal growth factor)
- MAPK13 (mitogen-activated protein kinase 13)
- OXA1L (OXA1L mitochondrial inner membrane insertase)
- DNAJA3 (DnaJ heat shock protein family (Hsp40) member A3)
- IARS2 (isoleucyl-tRNA synthetase 2, mitochondrial)
- HERPUD1 (homocysteine inducible ER protein with ubiquitin like domain 1)
- TSEN2 (tRNA splicing endonuclease subunit 2)
- CDC20 (cell division cycle 20)
- SLC35F2 (solute carrier family 35 member F2)
- EIF5 (eukaryotic translation initiation factor 5)
- MATCAP2 (microtubule associated tyrosine carboxypeptidase 2)
- MAGEB2 (MAGE family member B2)
